Organism: Mus musculus
Source: Enrichr library SysMyo Muscle Gene Sets
Set type: genes differentially expressed in disease samples or models against controls
Resource: http://sys-myo.rhcloud.com/

Down-regulated or lower (37):
Lonrf1, Cd28, Tmem236, Eya1, Jak2, Prkaa2, Gm12276, Phkb, Drc8, Hlf, Blzf1, Ccdc146, Flvcr2, Kcnab1, Gm43268, Lrrc2, Psme4, Fam169a, Gpr155, Dach2, Septin2, Papolg, Crnde, Mylk3, Hddc3,
Zfp763, 9330159F19Rik, Zbtb10, Gdap1, Megf11, 4930429F24Rik, Zfp141, Ppm1k, Vps37a, Dennd5b, H2bc6, Ccdc73

Gene list: MGS938 Murine age8wk gastroc mdx v WT GSE7863
Study: GSE7863
